Organism: Homo sapiens
Source: Harmonizome dataset CMAP Signatures of Differentially Expressed Genes for Small Molecules
Set type: small molecule perturbation
Association: gene-small molecule associations by differential expression of gene following small molecule perturbation
Measurement: gene expression by microarray

Increased expression (99):
ISG20, INSIG1, IFIT2, MVK, SLC1A4, BHLHE40, LIF, IFIT1, CHAC1, MSMO1, SQLE, MBNL2, BIRC3, RUNX1, ICAM1, CDK13, AP2B1, KLF6, DDIT4, SLC2A6, CEMIP, ASIC4, CCNG2, SERPINB8, SLCO4C1,
S100A8, LPXN, PIK3CD, PMAIP1, CXCR4, TLR2, SMC1A, HMOX1, S100A13, ATXN1, TASL, FLJ42627, SOX9, GLRX3, MAFF, MYBPC3, IGSF6, HSD17B7, SCD, TRIB3, GRIK5, FAM117A, PHLDA1, HMGCR, TPPP3,
DUSP1, LPIN1, EGR1, SLC7A11, TTLL3, OASL, SMG7, NR2E3, NF1, POLM, GEM, HMGCS1, IRS2, ATF3, DNAJC12, BAX, ING1, CYP26A1, ECE1, AQP3, DNAJB9, IFIT3, MT1F, BBS9, NEAT1,
GFPT2, LSS, H4C5, EPB41L4B, ETV5, DDX60, CLCN6, KLHL24, PIP5K1A, H2BC11, MVD, SEMA3B, KLF2, HYAL3, RAD23B, HERPUD1, TNFAIP3, IL23A, DUSP4, NUPR1, HERC5, LDLR, VASH2, DDIT3

Decreased expression (100):
- AGMAT (agmatinase (putative))
- ALG12 (ALG12 alpha-1,6-mannosyltransferase)
- ALPK1 (alpha kinase 1)
- AMT (aminomethyltransferase)
- ARHGDIB (Rho GDP dissociation inhibitor beta)
- BGLAP (bone gamma-carboxyglutamate protein)
- CAMK4 (calcium/calmodulin dependent protein kinase IV)
- CAMKMT (calmodulin-lysine N-methyltransferase)
- CATSPERZ (catsper channel auxiliary subunit zeta)
- CBX8 (chromobox 8)
- CCDC121 (coiled-coil domain containing 121)
- CCP110 (centriolar coiled-coil protein 110)
- CD83 (CD83 molecule)
- CHRM3 (cholinergic receptor muscarinic 3)
- CISH (cytokine inducible SH2 containing protein)
- CLCN2 (chloride voltage-gated channel 2)
- CLDN9 (claudin 9)
- CSF1R (colony stimulating factor 1 receptor)
- DBR1 (debranching RNA lariats 1)
- DUSP2 (dual specificity phosphatase 2)
- ECHDC3 (enoyl-CoA hydratase domain containing 3)
- FAAP100 (FA core complex associated protein 100)
- FAM50B (family with sequence similarity 50 member B)
- FAM86C1P (family with sequence similarity 86 member C1, pseudogene)
- FOXN2 (forkhead box N2)
- FRMD1 (FERM domain containing 1)
- FSTL3 (follistatin like 3)
- FURIN (furin, paired basic amino acid cleaving enzyme)
- GABRB2 (gamma-aminobutyric acid type A receptor subunit beta2)
- GALK1 (galactokinase 1)
- GK3 (glycerol kinase 3)
- GNAZ (G protein subunit alpha z)
- HERC6 (HECT and RLD domain containing E3 ubiquitin protein ligase family member 6)
- HLA-DMA (major histocompatibility complex, class II, DM alpha)
- HNRNPA3P1 (heterogeneous nuclear ribonucleoprotein A3 pseudogene 1)
- HS3ST3A1 (heparan sulfate-glucosamine 3-sulfotransferase 3A1)
- HTR1E (5-hydroxytryptamine receptor 1E)
- INO80D (INO80 complex subunit D)
- KDM8 (lysine demethylase 8 (putative))
- KYAT1 (kynurenine aminotransferase 1)
- L2HGDH (L-2-hydroxyglutarate dehydrogenase)
- LIN7A (lin-7 cell polarity scaffold A)
- LINC03124 (long independently transcribed non-coding RNA 3124)
- LOC390998
- LOC729164
- MCOLN1 (mucolipin TRP cation channel 1)
- MSI1 (musashi RNA binding protein 1)
- MSX1 (msh homeobox 1)
- MYOZ3 (myozenin 3)
- NECTIN3 (nectin cell adhesion molecule 3)
- NKAIN1 (sodium/potassium transporting ATPase interacting 1)
- NME5 (NME/NM23 family member 5)
- NPR3 (natriuretic peptide receptor 3)
- NPY5R (neuropeptide Y receptor Y5)
- PCDHGB5 (protocadherin gamma subfamily B, 5)
- PER3 (period circadian regulator 3)
- PGBD5 (piggyBac transposable element derived 5)
- PLCD1 (phospholipase C delta 1)
- PRELID3A (PRELI domain containing 3A)
- PRF1 (perforin 1)
- PRKCE (protein kinase C epsilon)
- PTCD1 (pentatricopeptide repeat domain 1)
- RAB3A (RAB3A, member RAS oncogene family)
- RAB3IL1 (RAB3A interacting protein like 1)
- RCBTB2 (RCC1 and BTB domain containing protein 2)
- RHPN1-AS1 (RHPN1 antisense RNA 1)
- RNF126P1 (ring finger protein 126 pseudogene 1)
- RNF25 (ring finger protein 25)
- RPAP1 (RNA polymerase II associated protein 1)
- RPL10L (ribosomal protein L10 like)
- RWDD3 (RWD domain containing 3)
- SCGB2A2 (secretoglobin family 2A member 2)
- SLC10A3 (solute carrier family 10 member 3)
- SLC25A21 (solute carrier family 25 member 21)
- SLC27A6 (solute carrier family 27 member 6)
- SLC68A1 (solute carrier family 68 member 1)
- SLN (sarcolipin)
- SOX3 (SRY-box transcription factor 3)
- SPAG4 (sperm associated antigen 4)
- STOML1 (stomatin like 1)
- SULT1B1 (sulfotransferase family 1B member 1)
- SYCP2 (synaptonemal complex protein 2)
- TAF15 (TATA-box binding protein associated factor 15)
- TBC1D19 (TBC1 domain family member 19)
- TCHH (trichohyalin)
- TCP10L3 (t-complex 10 like 3 (pseudogene))
- TGFBR3 (transforming growth factor beta receptor 3)
- TMC5 (transmembrane channel like 5)
- TRIM45 (tripartite motif containing 45)
- TSGA10 (testis specific 10)
- TUBA4B (tubulin alpha 4b)
- UBE2NL (ubiquitin conjugating enzyme E2 N like (gene/pseudogene))
- WDR25 (WD repeat domain 25)
- WDR3 (WD repeat domain 3)
- XK (X-linked Kx blood group antigen, Kell and VPS13A binding protein)
- ZBTB44 (zinc finger and BTB domain containing 44)
- ZNF227 (zinc finger protein 227)
- ZNF573 (zinc finger protein 573)
- ZNF639 (zinc finger protein 639)
- ZNF862 (zinc finger protein 862)

Gene set: maprotiline-5022
